Tegobuvir
Homo sapiens, Enrichr library LINCS L1000 Chem Pert Consensus Sigs

Set type: genes differentially expressed after treatment with a drug or compound
Resource: https://maayanlab.cloud/sigcom-lincs/#/Download

Up-regulated or higher (244):
ABLIM1, ACAP1, ACLY, ACTA2, ADD3, AHCYL1, AKAP12, ALCAM, ALDH1A1, ALDH2, ALDOC, ANP32E, ANXA6, APBB2, APOBEC3B, APOLD1, AQP4, ARF3, ARHGAP26, ARHGEF6, ARRB2, ASCL1, ATF3, ATP5PD, BAALC,
BATF3, BBOF1, BEX4, BIRC3, BTG1, CAPG, CAPNS1, CASP10, CAST, CCL20, CCR7, CD52, CDC42, CDKN1A, CETN2, CHI3L2, CHMP6, CHPT1, CIAO3, CIB1, CKB, CLCA1, CLCA4, CLDN7, CLDN8,
CLMN, CLU, CMPK1, COX6B1, CRIP1, CSGALNACT1, CSTA, CTSS, CXCL8, CYCS, CYFIP1, CYP1B1, CYP4B1, DAXX, DCXR, DLD, DLG5, DRC9, DUOX2, DUSP22, DUSP5, ECI2, EFCAB11, EFHD2, EFNB3,
EIF5A, EMP1, EMP3, ENC1, ENO2, EPHA4, ERGIC3, FABP7, FAM107A, FAM131A, FAM171A1, FASN, FCGBP, FGFR3, FOSL2, FUCA1, FXYD5, FYB1, GFAP, GIMAP4, GIMAP5, GIMAP6, GJA1, GLIPR1, GLUD1,
GLUL, GPR183, GPSM3, GSTP1, HEY1, HHEX, HLA-DMB, HLA-DQA1, HLF, HPGD, HSD17B4, ID1, ID3, IFT27, IGFBP2, IGFBP5, IKBKE, IL2RG, IPCEF1, IQCK, IRAK3, ITGB3BP, ITK, ITPR1, JUNB,
KCNJ16, KLF2, KLF4, KRT19, KYNU, LDB2, LGALS1, LMO4, LRBA, LRRN3, LTB, LY75, MAGEA3, MAGEA6, MAN1A1, MARCKS, MDFIC, MGP, MLF1, MMP12, MRPL40, MRTFB, MSMB, MUC4, MXRA7,
NCAM1, NDN, NEBL, NEDD9, NGRN, NID2, NIPSNAP2, NKX3-1, NME4, NQO1, NR2E1, NRN1, NTRK2, NTS, OAT, PARP2, PBX1, PBXIP1, PCDH9, PCLO, PCP4, PDE4B, PDK4, PDP1, PEG3,
PER1, PFN2, PGAM1, PGF, PLAC8, PLPP3, POLR2I, POU4F1, PRKACB, PROM1, PSMD3, PTN, RAB25, RAI14, RARRES1, RASGRP1, RGCC, RHOB, RHOC, RIPOR2, RMND1, RNASE6, RNF144A, S1PR1, SAT1,
SATB2, SCN3A, SDC2, SELL, SERPINB3, SERPINB4, SERPINB6, SERPINB9, SERPINI1, SESN1, SHC1, SKAP2, SLC15A2, SLC25A1, SLC2A3, SLC39A4, SNCAIP, SORD, SPARCL1, SPINT2, SREBF1, STC1, STEAP1, STX8, TARBP1,
TCEAL9, TGIF1, TMEM168, TNFAIP3, TNFSF10, TPM4, TSPAN5, TSPYL5, TUBB2A, UCHL1, UQCRC2, UQCRH, VEGFA, WWOX, YES1, YPEL5, YWHAE, ZBTB38, ZFP36L2

Down-regulated or lower (247):
ABCA1, ABCA8, ACTA1, ADCY9, ADGRG2, ADGRG6, ADH1B, AEBP1, AHNAK2, AIMP2, ALPP, AMIGO2, ANKS1A, ANOS1, ANXA3, AOX1, AQP5, ARG1, ASS1, ATP1A2, ATP2A3, AXL, BST2, C1R, C2CD2,
C3, C4BPA, C7, CACYBP, CADM1, CALCA, CALCB, CALML5, CAMP, CARD10, CARMIL1, CDA, CDC20, CDKN2A, CDSN, CHGB, CHI3L1, CILP, CKM, CLC, CNIH4, COL16A1, COMP, CRCT1, CRISP3,
CRYAB, CSRP1, CTSV, CTSZ, CXCL14, DEFA4, DEGS1, DENND1B, DES, DKK3, DMTF1, DNAJA3, DNAJB6, DPP4, DST, DYNC1LI1, E2F2, EDEM1, EFEMP1, EIF1AY, EIF5B, ELANE, ELF5, ELOVL4, EOGT,
ESRP2, EXOSC10, FAM120A, FBLN1, FBLN2, FBN2, FBXO28, FILIP1L, FLRT3, FUT1, G0S2, GAB2, GALNT2, GAPDH, GATA6, GNA15, GOLGA4, GSTT1, GUSB, HABP2, HAUS3, HBD, HOMER2, HSPA1A, HSPA8,
HSPH1, HTRA1, IDE, IFITM1, IFRD2, IRAK1, ITIH1, ITPR3, ITPRID2, ITSN2, JMJD6, KANK1, KCNK12, KDM5D, KLHL41, KRT16, KRT23, L1CAM, LAMP5, LAP3, LPCAT1, LYPD1, MANSC1, MAP4K5, MATN2,
MCM6, MFAP3L, MFSD1, MGLL, MN1, MOSPD1, MPDZ, MTCL1, MYH11, MYL2, MYLK, NAV2, NECTIN3, NEFH, NKTR, NOP2, NUDT9, NVL, OBSL1, ODC1, OSBPL10, P3H2, PARVA, PAWR, PCNA,
PDGFC, PDLIM5, PDZD2, PFDN4, PIEZO2, PIGB, PKP1, PKP2, PLAAT3, PLAAT4, PLCB4, PLEKHA5, PLEKHM1, PLN, PPL, PPP2R1B, PRDX2, PRG2, PSMD6, PTGIS, PTPN3, PTPRE, PTS, PTTG1IP, PUM3,
PXDN, QPRT, RAB11FIP2, RARRES2, RBM34, REC8, REEP1, RET, RFTN1, RIN2, RRBP1, RTN1, RTN2, S100A8, S100P, SCGB1D2, SCGB2A1, SCGB2A2, SCUBE2, SDC1, SEMA3B, SERPINE2, SERPING1, SLC20A1, SLC29A1,
SLC30A1, SLC34A2, SLC35D1, SLC38A1, SLC38A2, SLC39A8, SLC3A2, SLC43A3, SLC75A1, SLC7A1, SLC7A5, SLCO3A1, SLCO4A1, SLIT2, SLPI, SMTN, SORBS1, SOWAHC, ST6GALNAC2, STEAP3, STIMATE, STIP1, STX3, SUPV3L1, SYNM,
TAGLN, TEX10, TGFBR2, THBS2, THBS4, TIMM8B, TNNC1, TPP1, TTN, TUSC3, TXNDC9, UCHL3, USP47, USP6NL, WDR26, ZBTB20, ZCCHC24, ZHX2, ZKSCAN7, ZMPSTE24, ZNF586, ZW10
